# LJP008 HA1E 24H-rocilinostat-0.12

Organism: Homo sapiens
Source: Enrichr library LINCS L1000 Chem Pert
Set type: genes differentially expressed after treatment with a drug or compound
Resource: https://clue.io/

Up-regulated or higher (57):
SCG2 S100A11 TRPM4 ETV1 F13A1 PCK1 CXCL14 POLR1D PLA2G2A BEX1 DEFB1 PHKA1 SDC2 ATF3 MINDY1 CCT2 RAB25 FOLR1 STAP2 MAB21L2 ADAM28 PLAC8 SST RNF24 DUSP10
TFPI NCALD NRIP1 KRT13 TNFSF10 PLS1 APOC2 MCF2L CCNB1IP1 ADRB2 RCAN1 MAFB GAL EGR1 CST1 ALDH1A3 NR4A2 FRS2 GHR DCLK1 CST4 PLAT NVL BCL2 KIT
S100A2 RETREG1 PLAAT4 NXT2 HLA-DMA CLEC11A PLA1A

Down-regulated or lower (41):
SLC6A8, TM4SF1, TGFBR2, SLC16A1, ALDH1A1, PAWR, ID1, AZGP1, C6orf62, PHACTR2, TSPYL5, IL1R1, SOCS2, FOXO1, SEMA3C, CD38, CTBP1, CAV1, SORBS3, FILIP1L, MAN1A1, CMC4, CCL18, IGL, TNS1,
RAI14, MICAL2, CHI3L1, KRT81, ZNF185, KANK1, RGCC, ZFP36L2, LYZ, AMIGO2, CPA3, MARCHF8, H2BC8, IRAK1, EPAS1, MACF1
